BRD-K77830450_-666_A375_6.0_h_10.0_um
Homo sapiens, Harmonizome dataset LINCS L1000 CMAP Signatures of Differentially Expressed Genes for Small Molecules

Set type: small molecule perturbation
Association: gene-small molecule associations by differential expression of gene following small molecule perturbation
Measurement: gene expression by L1000 assay

Increased expression (33):
BTG1, TPBG, GPNMB, AQP1, NIBAN1, CEMIP2, FABP4, A2M, GREM1, IL17RB, HLA-DQA1, SLC1A4, CDC50B, NTRK2, ITM2A, AREG, BPHL, TNS1, SULF1, FTH1, MMP12, TRIM2, DUSP4, DDIT4, IGFBP5,
AKR1C3, HLA-DQB1, ENPP2, COL15A1, TBX3, DLK1, MAN1A1, 1060P11.3

Decreased expression (16):
CAPN2, CDC42, HMGA2, IGFBP1, JAG1, LRP4, NEFL, PDGFA, PLAC8, PNMA2, PRMT1, PRSS23, PTPN12, SCEL, SLPI, TPM1
